# soman 7305 rat GSE13428 sample 2640

Organism: Rattus norvegicus
Source: Enrichr library Drug Perturbations from GEO
Set type: genes differentially expressed after treatment with a drug or compound
Resource: http://www.ncbi.nlm.nih.gov/geo/

Up-regulated or higher (532):
A2m, Aadat, Abca1, Abcc3, Abi3, Acadl, Acot1, Adgre1, Adrb2, Aebp1, Ahnak, Aif1, Alox5ap, Alpk3, Anxa3, Apbb1ip, Apobec1, Arhgap11a, Arhgap22, Arhgap24, Arhgap25, Arhgap30, Arhgap4, Arhgap45, Arhgap9,
Arhgdib, Arl11, Arpc1b, Asf1b, Aurka, Axl, Bcl2a1, Bcl2l12, Bgn, Bin2, Birc5, Blnk, Bst2, Btk, Bub1, C1qa, C1qb, C1qc, C1r, C1s, C2, C3, C4a, C5ar1, Capg,
Card9, Casp1, Cav2, Cavin3, Ccdc125, Ccdc93, Ccl2, Ccl3, Ccl7, Ccna2, Ccnb1, Ccnb2, Ccr5, Cd14, Cd180, Cd22, Cd276, Cd300a, Cd302, Cd37, Cd44, Cd48, Cd53, Cd63, Cd68,
Cd74, Cd86, Cd9, Cdca3, Cdca7, Cdca8, Cdk1, Cdkn1c, Cdkn3, Cdt1, Celsr1, Cfd, Cfh, Ch25h, Chi3l1, Ckap2, Cks2, Clec12a, Clec4a3, Clec7a, Clic1, Cmtm3, Cmtm6, Cmtm7, Cndp1,
Cnpy3, Col1a1, Col1a2, Col3a1, Col6a2, Comt, Cp, Cpxm1, Creg2, Crhbp, Crispld2, Csf1r, Csf2ra, Csf3r, Ctsc, Ctsd, Ctse, Ctsh, Ctsz, Cttnbp2nl, Cux1, Cx3cr1, Cxcl10, Cxcl16, Cyba,
Dab2, Ddr1, Decr1, Dera, Dnase2, Dock8, Dok1, Dpp7, Dtx3l, Ect2, Efemp1, Emilin1, Emp3, Eng, Epb41l2, Epsti1, Espl1, Etfrf1, Eva1b, Evi2b, Exo5, Exoc3l2, F10, F5, Fabp7,
Fam110a, Fam111a, Fbln2, Fcer1g, Fcgr1a, Fcgr2b, Fcgr3a, Fcrl2, Fermt3, Fes, Fgd2, Fgfrl1, Fgl2, Fgr, Fhl3, Fhod1, Fkbp10, Flna, Fmnl3, Fmod, Folr2, Fuca1, Fxyd5, Gadd45a, Gadd45g,
Gal, Gal3st4, Gbp2, Gbp4, Gcnt1, Gcnt2, Ggta1, Glb1, Glipr1, Glycam1, Gmfg, Gna15, Gngt2, Golm1, Gpnmb, Gpr34, Gpr84, Gpsm3, Gpx1, Grn, Grxcr1, Gsap, Gusb, HIST1H4B, Hck,
Hcls1, Hcst, Hexa, Hexb, Hhex, Hk2, Hmgb2, Hmox1, Hopx, Hspa2, Hspb1, Icam1, Id3, Ier3, Ifi27l2a, Ifi30, Ifi35, Ifi44, Ifitm1, Ifitm2, Ifitm3, Ifngr1, Igfbp2, Igtp, Il10rb,
Il13ra1, Il17ra, Il18, Il33, Inpp5d, Irf1, Irf5, Irf7, Irf8, Irgm, Isg15, Itgal, Itgam, Itgb2, Itgb3, Kcnk13, Kcnn4, Kif18b, Kif22, Kifc1, Klhl6, Klk6, Knstrn, Lamp2, Laptm5,
Lcat, Lcn2, Lcp1, Lcp2, Lgals1, Lgals3, Lgals3bp, Lhfpl2, Litaf, LOC100362543, C2h1orf162, Card11, LOC100365106, LOC100366216, LOC100910973, Fcgr2al1, Pgcka1, 2810025M15Rikl, LOC687856, Tmc6, Lpxn, Lrg1, Lsp1, Ltbr, Lxn,
Ly86, Ly96, Lyl1, Lyn, Lyz2, Maf, Mall, Mapkapk3, Mcm2, Mcm3, Mcm5, Mcm6, Mdfic, Mdk, Melk, Metrn, Mfap4, Mfng, Mfrp, Ifgga2l1, Vsir, Mgp, Mgst1, Mki67, Mlxipl,
Mmp19, Mmp9, Mob1a, Moxd1, Mrc1, Ms4a6bl1, Msn, Mt1a, Mt2, Mustn1, Mvp, Mx1, Myo1e, Myo1f, Naaa, Naglu, Ncan, Ncaph, Ncf4, Nckap1l, Necap2, Nek6, Nes, Nfe2l2, Niban2,
Nkx2-2, Npc2, Npl, Npy, Nrros, Nt5dc2, Nuf2, Nusap1, Oas1a, Omd, Oplah, Otulinl, P2ry12, P2ry6, Nupr1, Pa2g4, Papss2, Parp10, Parp9, Parvg, Pbk, Pclaf, Pde3b, Pdlim2, Pdlim4,
Pdpn, Pf4, Pgghg, Piezo1, Pik3ap1, Pimreg, Pla2g4a, Plac8, Plau, Pld4, Plek, Plekhd1, Plin2, Plin3, Plp2, Plxnb2, Ppic, Ppp1r18, Prc1, Prelp, Pros1, Psmb8, Psmb9, Ptbp1, Ptgr1,
Ptgs2, Ptpn18, Ptpn6, Ptpn7, Ptprc, Pttg1, Pycard, Rab13, Rab32, Rac2, Racgap1, Rarres1, Rasa4, Rasal3, Rasgrp3, Rassf4, Rbm47, Rbms1, Rbp1, Ecrg4, RGD1309362, C8h11orf71, Rhbdf2, Rhoc, Rhoh,
Rida, Rig1, Rin2, Rin3, Ripk3, Rnaset2, Rnf213, Rrm2, Rsad2, RT1-A3, RT1-Bb, RT1-CE2, RT1-CE5, RT1-Da, RT1-Db1, RT1-DMa, RT1-DMb, RT1-S3, RT1-T24-4, Rtp4, Runx1, S100a10, S100a11, S100a13, S100a3,
S100a4, S100a6, S100a8, S100a9, S1pr3, Sall1, Scamp2, Scpep1, Sdf2l1, Serpinb1a, Serpinf1, Serping1, Sh2b2, Sh2b3, Sh3bp2, Sh3tc1, Shc1, Skap2, Sla, Slc13a4, Slc15a2, Slc15a3, Slc29a3, Slc2a5, Slc37a2,
Slc39a1, Slc66a3, Slc7a7, Slfn9, Slfn2, Smoc1, Smpdl3a, Sostdc1, Sowahc, Sp110, Sp140, Sparc, Spint1, Spp1, Ssc5d, St14, Stac2, Stat1, Stat3, Sting1, Stk10, Susd3, Syngr2, Tagln, Tagln2,
Tbxas1, Tcf19, Tep1, Tes, Tfpi2, Tgfb1, Tgif1, Tie1, Tifa, Tifab, Timp1, Tnfaip8l2, Tk1, Tlr2, Tlr7, Tm6sf1, Tmbim1, Tmem119, Tmem176a, Tmem176b, Tmem35b, Tmem37, Tnc, Tnfrsf12a, Tnfrsf1a,
Tnfsf4, Top2a, Tor3a, Tor4a, Tp53i3, Tpm4, Trem2, Trh, Trim25, Trim34, Trim5, Trip13, Tsc22d2, Tspan8, Tspo, Ttr, Tubb4b, Txnip, Tyrobp, Ube2c, Ube2l6, Ucp2, Ugt1a7c, Unc93b1, Usp18,
Vamp8, Vasp, Vat1, Vav1, Vbp1, Vim, Zfp36

Down-regulated or lower (68):
- Alas2 (5'-aminolevulinate synthase 2)
- Alox15 (arachidonate 15-lipoxygenase)
- Arg1 (arginase 1)
- B3galt5 (Beta-1,3-galactosyltransferase 5)
- Catsperz (catsper channel auxiliary subunit zeta)
- Cdc25b (cell division cycle 25B)
- Chrd (chordin)
- Chrm4 (cholinergic receptor, muscarinic 4)
- Cyld-ps1 (CYLD lysine 63 deubiquitinase, pseudogene 1)
- Dgkb (diacylglycerol kinase, beta)
- Dgkg (diacylglycerol kinase, gamma)
- Dusp9 (dual specificity phosphatase 9)
- Esyt3 (extended synaptotagmin 3)
- Fdft1 (farnesyl diphosphate farnesyl transferase 1)
- Fibcd1 (fibrinogen C domain containing 1)
- Galnt18 (polypeptide N-acetylgalactosaminyltransferase 18)
- Gdf10 (growth differentiation factor 10)
- Gna14 (G protein subunit alpha 14)
- HBA1
- Hbb-b1 (hemoglobin, beta adult major chain)
- Hmgcs1 (3-hydroxy-3-methylglutaryl-CoA synthase 1)
- Htr5b (5-hydroxytryptamine (serotonin) receptor 5B)
- Inhbb (inhibin subunit beta B)
- Insig1 (insulin induced gene 1)
- Itpr1 (inositol 1,4,5-trisphosphate receptor, type 1)
- Kcnip4 (potassium voltage-gated channel interacting protein 4)
- Kcnk4 (potassium two pore domain channel subfamily K member 4)
- Kctd4 (potassium channel tetramerization domain containing 4)
- Lamp5 (lysosome associated membrane protein 5)
- Lhx9 (LIM homeobox 9)
- Hba-a3 (hemoglobin alpha, adult chain 3)
- Hbb-bt (hemoglobin, beta adult t chain)
- Unc80 (unc-80 subunit of NALCN channel complex)
- Tmem215 (transmembrane protein 215)
- Lpl (lipoprotein lipase)
- Ltk (leukocyte receptor tyrosine kinase)
- Mlip (muscular LMNA-interacting protein)
- Msmo1 (methylsterol monooxygenase 1)
- Mtus2 (microtubule associated scaffold protein 2)
- Myom2 (myomesin 2)
- Neurod1 (neuronal differentiation 1)
- Nhlh1 (nescient helix loop helix 1)
- Nmb (neuromedin B)
- Npy1r (neuropeptide Y receptor Y1)
- Nqo2 (N-ribosyldihydronicotinamide:quinone dehydrogenase 2)
- Pik3r1 (phosphoinositide-3-kinase regulatory subunit 1)
- Plch2 (phospholipase C, eta 2)
- Plk5 (polo-like kinase 5)
- Rasd2 (RASD family, member 2)
- Rnf182 (ring finger protein 182)
- Ryr3 (ryanodine receptor 3)
- Scd (stearoyl-CoA desaturase)
- Scn4b (sodium voltage-gated channel beta subunit 4)
- Sertm1 (serine-rich and transmembrane domain containing 1)
- Shisa7 (shisa family member 7)
- Sidt1 (SID1 transmembrane family, member 1)
- Syt1 (synaptotagmin 1)
- Syt17 (synaptotagmin 17)
- Tcerg1l (transcription elongation regulator 1-like)
- Thsd7b (thrombospondin type 1 domain containing 7B)
- Tlcd1 (TLC domain containing 1)
- Tle2 (TLE family member 2, transcriptional corepressor)
- Trhde (thyrotropin-releasing hormone degrading enzyme)
- Trpc1 (transient receptor potential cation channel, subfamily C, member 1)
- Vwa5b2 (von Willebrand factor A domain containing 5B2)
- Wfs1 (wolframin ER transmembrane glycoprotein)
- Wnt4 (Wnt family member 4)
- Zfp365 (zinc finger protein 365)

Study: GSE13428
